Gene list: NS-1619
Species: Homo sapiens
Database: Enrichr library LINCS L1000 Chem Pert Consensus Sigs
Set type: genes differentially expressed after treatment with a drug or compound
Resource: https://maayanlab.cloud/sigcom-lincs/#/Download

Up-regulated or higher (245):
JCHAIN, S100A9, PLCB3, SHANK2, STAT1, HLA-DQA1, TFRC, SNTB2, CRABP1, TNFSF13, NELL2, ELP1, CYP1A1, ACTN4, HSPA8, C1QA, RAB15, PLEKHJ1, PLA2G2A, NSG1, TMT1A, FAM171A1, DCLK1, CYP4B1, CYTL1,
RAB13, SPINK2, IQGAP2, MINK1, SLIT2, MMP9, RBKS, TUBA4A, PSMB8, ERG, UCP2, MAPK13, BGN, AKR1B1, CYCS, CAST, DGCR8, CADPS2, SF1, AKT1, SLC75A1, A2M, TXN, POU2AF1, CSGALNACT1,
POLR2I, CFH, LOX, ATF5, IKBKE, STOM, TENT4A, MZB1, ESR1, CHMP1A, TAL1, KRT13, TNFSF10, GAD1, CNOT1, COL16A1, PXDN, PITX1, FXYD5, C3, HSPB1, CRABP2, CCP110, FBXO21, KRT7,
SAA4, STEAP3, TMOD3, PDZK1, COL1A2, SF3B4, COL6A3, CD320, RARRES1, SPRY1, ITGA10, CCNB2, WDR7, RELN, IGFBP4, SERPINB3, S100A7, MAP3K5, ECPAS, DLGAP4, MXRA7, ITM2A, MRPL23, IFRD2, AQP3,
KRT14, BAX, CCL19, S100A4, LAPTM4B, CXCL9, ADGRG1, CALML5, EPB41L1, NACC2, CALR, MAP3K8, PLSCR3, HAMP, EGFL7, SMC4, CXCL14, CEP170B, DTX4, TCTA, TRAF5, ZFAND5, CD52, ACOT9, SHC1,
C7, HOXA5, ADD3, BHLHE41, TCTN2, WIPF2, NEFM, IQGAP1, DDX5, EIF4G1, PDE8B, NFATC3, KRT5, ADIRF, XPNPEP1, IGLL1, GGCT, TP53BP2, YWHAE, PPP1R16B, COL1A1, EPHX1, SPOCK2, HYAL2, PLEKHA5,
TPD52L1, ADGRG2, CD163, PRKACA, TBC1D4, TUBA3D, SCGB1D2, TCN1, WIF1, ATP1A1, ZBTB16, SYNM, MEOX2, FSCN1, ZMYND8, PRKD3, RGL1, LGALS3, PRG2, IARS2, LIMCH1, S100A6, BCL3, CHI3L1, MTA1,
MAPKAPK2, SLC12A2, GABRE, SF3A2, MMP13, LRP5, MMP3, VNN1, VSIG4, CDC25B, EPB41L4B, UPK3B, CHRDL1, IL27RA, ORC1, RGS3, BRIP1, FZD7, GRAMD1C, B4GALT5, PPARG, LTF, CTSD, TNFRSF21, SHB,
SCYL3, ABHD4, ZIC1, STAB1, TINAGL1, UQCRH, LHFPL2, MARCO, FLNA, CLEC2B, LCK, SLC1A1, LCN2, JMJD6, ADAM10, RAPGEF5, PBX1, MECOM, MEF2C, KRT15, LY75, DCTD, FABP4, AUTS2, LY6E,
ACTG2, MPO, SIVA1, KRT20, AMDHD2, BAALC, POLR2A, DLK1, AGRN, TRIM28, USP22, PON3, CASP10, SLPI, ACOX2, TFDP1, ANKRD27, FXYD6, PLK1, MFAP2

Down-regulated or lower (245):
AGT ATP11B MCOLN1 VCAN FHIT UBE2D1 TM7SF2 OSER1 KHDRBS3 MAPKAPK3 CHIC2 GLUD2 BACH1 HTR2B NR3C1 TCFL5 CNPY3 TFPI2 HNRNPH2 LOXL2 RPF1 DKK1 SLC25A6 DCT CADM1
SSX1 SLC39A4 CTNNB1 TTC1 SQOR SORD YTHDF1 NUDT11 ECI2 BASP1 BEX1 LMBRD1 FOXN3 LPXN CGGBP1 TREM1 OSBPL10 SPTSSA DGAT1 NAV3 AGR2 OSBPL8 ADGRE5 ZNF652 DEPTOR
UBE2D3 GEM SFTPA2 PRKACB TSPAN6 SERPINB2 CBS F2RL1 GAS1 FGB PDGFC TMEM158 PHLDA2 OXSR1 TKT PTP4A1 MAPK9 ZBTB18 HMGCS1 CD300A HBB BLVRB ODC1 CSF3R EEF1D
CTNNAL1 MMP7 VCAM1 SELENOP GLDC AP1S2 PCMTD2 KCNJ16 TXNIP CREB3L2 CCNG2 SAR1B OLIG2 MAOA HLA-DOB SLC7A11 NARS2 ACKR3 RNF141 HEBP1 TSPAN5 HSPA13 CALD1 SUGCT PPT1
MAFB PSAP ARL6IP5 GNG11 IMPA2 RNH1 GPX1 EAPP UXS1 ATP6V1B2 MMD MAOB COPS2 CCDC92 ZNF589 EIF2S3 CSTA VEZF1 DDIT3 RNASET2 ITGA5 TMEM176B FBXL12 REG1A CDK14
CREB1 ARHGAP5 SLC39A6 MITF MMP12 CPS1 KRT19 CTSV APBB2 EMP1 SLC4A4 ADPRM OPN3 MID1 CXCL8 MBOAT7 PHYH NPIPB3 GGPS1 ACBD3 BPHL DIPK1A HMGB3 MAP1LC3B VPS28
XPC DCXR HTATIP2 KAT2B APEX1 HSPA6 TMEM50B BTG2 ANXA6 MYBL1 STC2 TLE1 DCBLD2 ARHGEF18 PARVA TPD52 LIPA GSTM3 HNRNPC HOXA11 GLUL POPDC3 AIDA G0S2 NCF2
GLIPR1 SFTPC TMEM230 FAR2 ADM SCG5 APLP2 DNAJC12 SC5D LEFTY1 RUBCNL TUBB2A KDELR3 ADO THBS2 TAF12 ADAMTS5 GSTA4 TIGAR GPC3 SERPINA1 MS4A6A GADD45A MXI1 CDC20
CENPE SEL1L3 HSPA1A CRIP1 GULP1 CTBS F13A1 RAB5A ADK TRAPPC3 LMO4 MTHFD2 NR2F1 DNAJB9 ADH5 BAG2 NOTCH2 TIMM9 STON1 EDNRA PHKA1 ALDOC PSMD10 YPEL5 TUBB6
HNMT FLRT3 ARPP19 PTPRG ALDH1A2 RGCC TPD52L2 EXOSC4 ASNS INHBA FBN2 GM2A GLA ZNF277 COG5 NOTCH2NLA AP2B1 OXA1L IRS1 AOC1
